Gene set: BMAL1 Renal tubular cells Knockout ZT4 GSE76838
Species: Mus musculus
Database: Enrichr library RNA-Seq Disease Gene and Drug Signatures from GEO
Study: GSE76838
Set type: genes differentially expressed between conditions of a GEO RNA-seq study
Resource: http://www.ncbi.nlm.nih.gov/geo/

Up-regulated or higher (498):
4833439L19Rik, 9530068E07Rik, Aadat, Aass, Abat, Abca3, Abcg2, Abhd2, Acadm, Acat1, Aco1, Aco2, Acsl1, Acsm1, Acsm2, Acss1, Acss2, Actb, Actg1, Actn4, Adgrg1, Adhfe1, Adk, Agpat3, Agxt2,
Ahcyl1, Ahcyl2, Aif1l, Ak3, Akr1a1, Akr1c21, Akr7a5, Aldh1l1, Aldh2, Aldh4a1, Aldh6a1, Aldh7a1, Aldh8a1, Aldoa, Aldob, Aplp2, Apmap, Apob, App, Aqp1, Arf1, Arhgef12, Arl6ip1, Arrdc3, Arsb,
Ass1, Atp11a, Atp1a1, Atp1b1, Atp2a2, Atp5f1a, Atp5f1b, Atp5f1c, Atp5f1d, Atp5mc3, Atp5pb, Atp6ap1, Atp6v0a4, Atp6v0c, Atp6v1a, Atp6v1b2, BC005537, BC026585, BC089597, Bhmt2, Bicc1, Bphl, Bsg, C130074G19Rik, Calb1,
Calr, Canx, Caprin1, Ca12, Ca5b, Cbs, Ccni, Cd164, Cd63, Cd81, Cdc42, Cdh1, Cdh16, Cep85, Cgnl1, Chchd10, Chchd2, Chd9, Chpt1, Cldn2, Clic4, Clpx, Cltc, Cltrn, Clu,
Cluh, Cmtm6, Col18a1, Col4a1, Col4a3, Col4a4, Comt, Copa, Coq8a, Cox4i1, Cox8a, Cpeb4, Cryz, Cs, Csde1, Ctnna1, Ctnnb1, Ctsa, Ctsb, Ctsl, Cubn, Cyb5b, Cyc1, Cyfip2, Cyp2d12,
Cyp2d26, Cyp2j5, Cyp51, Cyp7b1, Nopchap1, Dab2, Dao, Dazap2, Dbi, Dcaf8, Ddah1, Ddb1, Ddc, Ddx17, Ddx3x, Ddx5, Defb1, Dhcr24, Dhrs3, Dld, Dlst, Dmgdh, Dst, Dync1h1, Echs1,
Eef1a1, Eef2, Egf, Eif1, Eif3a, Eif4a2, Eif4b, Eif4g1, Eif4g2, Eif5, Eno1, Enpp2, Entpd5, Erlin2, Ermp1, Errfi1, Esd, Etnk1, Ezr, F13b, Fah, Fbp1, Fga, Fgf1, Fgg,
Fmo1, Fmo2, Folh1, Folr1, Fth1, Ftl1, Fuca2, Fus, Fxyd2, G6pc1, Gabarapl1, Galnt11, Ganab, Gas6, Gatm, Gclc, Gclm, Gcnt1, Gdi2, Gk, Glb1l2, Gls, Glud1, Glul, Hsd3b8,
Gm15500, Gm28661, Gm29216, Gnas, Gng12, Got2, Gpx1, Gpx3, Gsr, Gsta2, Gstm1, Gstz1, Hadh, Hadhb, Hao2, Hdlbp, Hexb, Hgd, Hibadh, Hmgcs1, Hnf4a, Hnrnpa2b1, Hnrnpa3, Hnrnpf, Hnrnpk,
Hnrnpu, Hpn, Hsp90ab1, Hsp90b1, Hspa5, Hspa8, Hspa9, Hspd1, Htra1, Huwe1, Hykk, Id2, Idh1, Idh2, Idh3b, Idi1, Igf1r, Igfbp4, Igfbp5, Igfbp7, Immt, Itga6, Itgb1, Itm2b, Itpr1,
Ivd, Ivns1abp, Kap, Kcnj1, Kcnj15, Kcnj16, Khk, Kidins220, Kif1c, Kl, Klk1, Kmo, Kng2, Lactb2, Lamp1, Lamp2, Lap3, Laptm4a, Ldha, Ldhb, Leng8, Lgmn, Lgr4, Lpl, Lrp2,
Lrp6, Lrpap1, Lrrc58, Ly6e, Maf, Mal, Mdh1, Mdh2, Me1, Mep1a, Tmt1a, Slc60a2c, Miga1, Mlec, Mme, Morf4l1, Mprip, Mpv17l, mt-Co1, mt-Cytb, Mthfd1, Myo6, Ndrg1, Ndufs2, Nedd4,
Net1, Neu1, Nfe2l1, Nisch, Nme2, Noct, Npnt, Ca2, Nt5e, Nucleolin, Nudt4, Nus1, Oaz1, Ogdh, Ogt, Osbpl8, Oxct1, P4hb, Pabpc1, Pah, Papss2, Pcbp2, Pccb, Pck1, Pcx,
Pdha1, Pdia3, Pdzk1, Pdzk1ip1, Pebp1, Pgam1, Pi4ka, Gpi1, Pigr, Pkd2, Pkm, Plau, Plekhb2, Plscr2, Plxnb2, Ppard, Ppia, Prdx1, Prdx5, Prkar1a, Prlr, Prpf8, Psap, Pter, Pth1r,
Ptma, Ptms, Pttg1ip, Pyroxd2, Qdpr, Rab11fip3, Rab14, Rab1a, Rab5c, Rab7, Rack1, Rad21, Rbm47, Rdh16, Rdx, Rhoa, Rnf128, Rorc, Rpl10, Rpl13, Rpl13a, Rpl17, Rpl19, Rpl21, Rpl23,
Rpl3, Rpl4, Rpl41, Rpl6, Rpl7, Rpl7a, Rpl8, Rpl9, Rplp0, Rps2, Rps3, Rps3a1, Rps4x, Rps6, Rps8, Rps9, Rsrp1, Rtn3, S100g, Sardh, Sat1, Sdc4, Sdha, Sdhb, Sdhc,
Selenbp1, Selenop, Selenot, Serinc3, Serpinf2, Sfxn1, Sgms2, Shmt2, Slc10a2, Slc12a1, Slc12a3, Slc13a1, Slc16a1, Slc16a2, Slc17a3, Slc1a1, Slc22a1, Slc22a12, Slc22a2, Slc22a6, Slc23a1, Slc25a15, Slc25a3, Slc25a4, Slc25a5,
Slc27a2, Slc34a1, Slc38a6, Slc3a1, Slc47a1, Slc4a4, Slc5a10, Slc5a12, Slc5a2, Slc5a8, Slc6a18, Slc6a6, Slc7a8, Slc9a8, Smpdl3a, Sod2, Sod3, Son, Sord, Sorl1, Spint2, Spp1, Spp2, Sptan1, Sptbn1,
Srrm2, Srsf5, Suclg1, Suclg2, Sult1d1, Tcn2, Tfcp2l1, Thnsl2, Timp3, Tle5, Tm9sf3, Tmbim6, Tmem106b, Tmem174, Tmem176a, Tmem176b, Tmem229a, Tmem52b, Tmem59, Tmem64, Tns1, Tpi1, Tpt1, Ttr, Txnip,
Uba1, Ubb, Ubc, Ube2d3, Ugt1a10, Ugt1a7c, Ugt3a1, Uqcrc1, Uqcrc2, Uqcrfs1, Vcp, Vdac1, Vdr, Vegfa, Wls, Wnk1, Wnk4, Wsb1, Xylb, Ybx1, Ywhab, Ywhae, Ywhaz

Down-regulated or lower (497):
2010003K11Rik Cfap20dc Ct55 Bkgd 9030619P08Rik A930033H14Rik Aacs AB124611 Abca13 Abcb1a AC139131 Acaa1b Acadl Acot1 Acsbg1 Acsm3 Acy1 Acy3 Adamts8 Adgb Adgre4 Adgrg4 Adh1 Adtrp Akr1c14
Akr1d1 Alb Aldh3b3 Alms1-ps2 Amz1 Angptl4 Angptl7 Ankrd1 Ankrd65 Anks1b Ano4 Apobec2 Aqp4 Aspa Atp8b4 B3galt1 B3gnt3 BC023105 BC035044 Bcl2a1a Bco1 Bdnf Btla C3ar1 C4b
C8a Ca3 Calhm6 Cbr2 Ccl22 Ccl8 Ccl9 Ccnb1 Ccnd1 Cd209a Cd302 Cd36 Cd55 Cdh4 Cdk1 Cdkn3 Cdsn Cep55 Ces1d Ces1g Ces2b Ces2c Ces2d-ps Ces2e Ces2g
Cfb Cgref1 CH25-588N10 Chil4 Prn Ciart Clec10a Clec12a Clec1a Clec5a Cndp2 Col19a1 Colec11 Coq10b Cpeb3 Cphx1 Cplx3 Cpt2 Creb3l3 Crybg2 Ctxn3 Cxcl11 Cyp24a1 Cyp27b1 Cyp2a4
Cyp2a5 Cyp2b10 Cyp2d9 Cyp2e1 Cyp2j13 Cyp3a13 Cyp4a10 Cyp4a12a Cyp4a12b Cyp4a31 Cyp4b1 Cyp4f14 Cysltr2 Dbp Ddi2 Degs2 Dgkb Dgkh Dio1 Dlg2 Dnajc6 Dnase1 Dpep2 Ebi3 Ehhadh
Eif4a-ps4 Ephx2 Etfb F2 Fabp1 Fabp3 Fam167a Fbxo36 Flg Flt3 Ftcd Gabbr2 Gadd45g Gas2 Gas2l3 Gda Ghrhr Gjb2 Gjb6 Glrx Glyat Gm10052 Gm10053 Gm10135 Gm10146
Gm10221 Hmgn2-ps Gm10401 Gm10406 Gm10662 Gm10705 Gm11353 Gm11531 Gm11841 Gm12033 Gm12217 Atp5pb-ps Gm12250 Gm12416 Gm12948 Gm13169 Zfp268 Zfp980 Gm13244 Zfp993 Gm13378 Ap2m1-ps Gm13597 Gm13835 Gm14270
Gm14292 Gm14308 Gm14410 Zfp968-ps Gm14681 Pwwp4a Gm14686 Gm15191 Gm15217 Gm15280 Gm15387 Atp6v0c-ps2 Gm15772 Ndufa12-ps Gm16470 Gm16867 Gm17174 Gm17771 Gvin-ps4 GM20390 Mtrnr2l7 Gm20657 GM20671 Gm21451 Ccl21d
Gm2574 Gm2606 Gm26920 Gm26965 GM28046 Gm28438 Gm29617 Gm3055 Gm3222 Gm37988 Gm3883 Gm4204 Gm42674 Gm43442 Gm44973 Gm45140 Gm4691 Gm4724 Gm4841 Gm4952 Gm4956 Gm4962 Gm5138 Gm5259 Gm5537
Gm5776 Gm5799 Fbl-ps2 Gm5891 Cox6c2 Gm6300 Gm6311 Gm6482 Gm6505 Gm6741 Gm6944 Gm7206 Gm7251 Gm773 Gm8116 Gm8126 Gm8226 Gm8741 Spata31e4 Gm904 Spata31e3 Gm9115 Gm9493 Gm9732 Adrm1b
Plac9 Gm9794 Pam16l Rnps1-ps Gm9923 Gprin3 Gpx6 Grin3a Gsta3 Gstp2 Gusb Gys2 H2-T13 H2-M2 H3f3c H4c9 Hapln1 Havcr1 Hes2 Hk3 Hmcn2 Hmga1b Hmgcs2 Hmgn2-ps1 Hmox1
Hpgds Hrg Hs6st2 Hsd11b1 Hsd3b3 Htr3a Igf2bp1 Ighd Ighg1 Ighg2c Ighg3 Ighv1-66 Ighv1-71 Ighv1-74 Ighv5-16 Igkv1-135 Igkv12-44 Igkv14-111 Igkv3-4 Igkv5-39 Il34 Inmt Itgax Itgbl1 Kcng1
Kcnj12 Keg1 Kif18b Kif20b Klk1b16 Klk1b22 Klk1b24 Klk1b7-ps Krt15 Krt222 Ldhd Lilra6 Lipo3 Lpo Lrrc36 Lst1 Ltbp2 Ly6f Lyz2 Mak Mas1 Masp2 Mbl1 Mchr1 Mcm10
Mdk Mfap4 Miox Mki67 Mn1 Mogat1 Mogat2 Mpc1 Ms4a7 mt-Atp6 mt-Co2 mt-Co3 mt-Nd1 mt-Nd2 mt-Nd4 mt-Nd4l mt-Nd5 mt-Nd6 Mt2 Mterf2 Myl6b Napsa Nat8 Nat8f1 Nat8f2
Nat8f3 Nat8f5 Nat8f6 Nat8f7 Ndrg2 Ndufaf4 Nefl Neurog2 Nim1k Nkain1 Nlgn3 Nlrc4 Nlrp10 Npy6r Nr1d1 Nr1d2 Nt5c2 Nwd2 Oas1c Odad3 Odc1 Or5m9 Or2ag2b Omd Oplah
Pank1 Parp10 Pbk Pde6a Per3 Phlda2 Pik3c2g Plek2 Plin2 Plin5 Pllp Pm20d1 Pmaip1 Pnliprp1 Ppm1j Prkag3 Prrg4 Pxmp4 Ifi209 Pzp2 Rcan1 Reep6 Reln Retsat
Rex2 Rgs18 Rhoc Rhox6 Rnf24 RP23-325D10 RP23-9C19 Rpl10-ps3 Rpl13-ps6 Rpl31-ps8 Rpl36a-ps3 Rps12l1 Rps6-ps3 Rundc3a Rxrg S100a14 Samsn1 Sap30 Scd1 Sco2 Sec14l3 Serpina1a Serpina1b Serpina1d Serpina3g
Serpina3n Serpine1 Sfrp4 Sh2d1b1 Siglec1 Slc17a1 Slc1a2 Slc22a26 Slc22a3 Slc22a5 Slc22a8 Slc25a20 Slc25a25 Slc25a34 Slc25a42 Slc26a7 Slc2a5 Slc38a4 Slc46a3 Slc51a Slc5a6 Slc6a19 Slc6a4 Slc7a13 Slc7a2
Slco1a1 Slco1a6 Smcp Smim5 Smlr1 Snx31 Spatc1 Spink1 Sprr2a2 Sprr2a3 Srd5a2 Stpg2 Sult2a3 Synpr Tagap Tgm1 Timp1 Tlcd2 Tmem205 Tmem215 Tmem237 Tmem45b Tmprss4 Tmt1b Tnfrsf12a
Tnfsf10 Tnfsf13 Tnfsf15 Tnnc1 Tpm3-rs7 Trdn Trim17 Tsku Ttll7 Ttpa Tyrobp Ucp2 Ugt1a5 Ugt2b38 Umod Urah Vnn1 Vwa8 Wnt11 Wnt8b Xlr3a Zbp1 Zfp600
